Set: SWAP70
Species: Homo sapiens
Database: Harmonizome dataset CM4AI KOLF21J CRISPRi Gene Perturbation Atlas
Description: SWAP switching B-cell complex 70kDa subunit.  (NCBI Entrez Gene Database, 23075)
Set type: gene perturbation
Association: gene-gene perturbation associations by differential expression of gene A following perturbation of gene B
Measurement: gene expression by RNA-seq

Increased expression (264):
CFAP141 CISH H1-6 OTOF UNC93A ANKRD2 ROPN1L SLC9A2 SFTPB FAM186A FMO2 SLC22A16 TRPM1 GRXCR2 TMEM191B POTEI TBX20 TMEM255A NCR3LG1 FCER1G TMC3 PVRIG ANXA13 SLC26A1 OR2A5
OSGIN1 TM4SF20 ATP13A4 CYP2E1 TNNT3 SLC22A10 ARHGAP15 UCN SERPINA11 ANKRD22 MGAM2 HES3 MUC5B RSPO3 NAA11 TAS2R13 VCX GYS2 ITIH4 LVRN ABCA4 HES2 GAD1 FXYD3 NPIPA8
TRIM42 ASPA TAL2 GIMAP5 ANKRD34C TRPV3 SNPH LCN12 SLC28A3 ACVRL1 EMCN COXFA4L3 ANKRD40CL TENT5C ODAD1 YPEL4 GPX5 SPI1 HTRA4 SPRR2A MLN FOXN4 RTL9 GARIN4 SPMAP1
CIMIP2C EXOC1L REELD1 H4C12 RHEX SMIM35 OR52P1 GLYATL1B TENT5D SMLR1 C1QTNF9B ZNF575 HAPLN2 SLC22A25 C3orf80 NXPE1 IRF1 C5orf52 PTPRH PTPRC OAS1 TFEC TPTE TMPRSS7 MYPN
OR52E5 LY6K GATA1 CNTN6 IL16 CCR4 C1QTNF8 PDE1B SECTM1 AREG CXCR2 DKK4 URAD OR3A3 PRND OR52K1 TEKT2 TRIM29 P2RX1 C9orf50 EXOSC6 LACRT CHST7 PLGLB1 CHRNA6
HLA-DQA2 PCDHGA2 CYSLTR1 TTC9B VNN1 TAS2R50 SYNE3 C2orf66 KLF2 CST1 NPFFR1 RGS18 CPA2 RBMXL2 MAB21L3 TRIM50 DYTN ZP2 OR9Q1 CLCA4 MORN5 C1orf105 NCR3 ASCL1 TEX35
TGM7 ETV3L KNG1 NPY2R TEX29 TRAF3IP3 EVI2A OPN1LW STOML3 SLC36A2 FOXS1 ART1 OR6B1 FCAR PENK MOS RTN4RL1 SNTN SLC51B CACNA2D4 NT5C1A DLX3 IL10RA NYX APOL6
PDCD1LG2 CLCNKB EVI5L PDCD5 MYB PPP1R3D KIF3A TRIM38 GXYLT2 IGIP MRPL35 RINT1 HDDC2 MDGA2 PAFAH2 RPL27 CFAP74 ZNF491 CDK16 SCG5 C1orf174 ZNF281 RPS29 BCL2L12 MGST3
DDX5 UBE2T CNGB3 TMEM269 MARVELD3 S100A4 TBPL1 RNASEH2C NTNG1 IFT25 SHISA3 C20orf144 ZFP36L2 SARAF RNF166 MYO1E SIRT1 HOMER1 RPL36A PABPC1L2A GALNT11 AANAT TF ACP3 PRB2
BCAS1 ZNF324B CPO NTSR1 DDX20 PDXP LIMA1 KHDRBS3 KARS1 DHFR BAMBI MRPL47 THBS4 TLE2 RPS21 AZI2 RPL34 PIP5K1B ZNF444 LSM7 TRIM25 FAM13C BCAM EDA2R PSMB5
DOCK2 TET2 KHDC4 RFX2 CKB C19orf25 SPOP CTDSP2 TGIF1 DOK1 DDI2 EIF4G2 ZFYVE1 SAPCD2

Decreased expression (135):
FAS, IKZF3, GCKR, RBM20, GDPD4, STKLD1, TMEM179, FOSB, GABRE, DCAF12L2, ACTL10, HAMP, OAS3, IRF8, TEX101, UBE3A, AGTR1, ANKRD40, SERTM1, CPB2, LHX6, SGCG, DCST1, CACNG3, ASCL2,
UNC13A, CCDC63, OR10A2, AGBL4, CPLX1, SPDYE17, CFP, MUC16, MYH7B, TEKT5, IP6K3, LEP, ALX1, ABCB1, MINDY4B, LMNTD2, GREP1, CCDC78, LAIR1, ERCC4, TOX4, VPS45, SWAP70, FADD, SFR1,
AKAP12, NSUN6, ZNF627, KDM7A, MED27, PTPN4, NAP1L2, NANOGP8, EFL1, TAFA4, ZFP36L1, TMUB2, RASSF9, FOSL2, INHA, SPTBN4, CDK20, PCP4L1, SULT1A2, NOL3, FAM185A, ZFP69, BRPF3, TYRO3, EDC4,
METTL2B, DNAJC18, WWOX, MAN2A1, ASXL2, MECP2, ZSWIM7, NR3C2, ST6GAL1, TRAM1L1, MEI1, TLR2, SLC26A7, ZNF512B, HJV, LONRF2, MINAR1, PRKG1, S100A16, ARHGEF26, ATF2, AMPH, OVCH2, FKBP10, RPGRIP1,
HCLS1, IDE, SAXO6, ZNF236, NCKAP1, PNMA2, UBE2W, NDC1, VPS72, RLN1, OTX1, UVRAG, MPPE1, RAD51B, RNF135, SGO2, RHOT1, CLYBL, LACTB2, GSK3B, PPIG, VOPP1, MYRFL, PTPRM, EPN2,
RCOR1, DMD, MAPKAPK3, AGBL1, TENM1, HRAS, SULT1C2, SH3PXD2A, HIGD1A, CTNNA1
